Organism: Homo sapiens
Source: Harmonizome dataset LINCS L1000 CMAP CRISPR Knockout Consensus Signatures
Set type: gene perturbation
Association: gene-gene associations by differential expression of gene A following perturbation of gene B
Measurement: gene expression by L1000 assay

Increased expression (249):
SPINK1, DNAJA3, FRS2, HSPB8, HMGCS1, AKR1B10, SERPING1, DHRS2, CRYAB, GAS1, PPL, SPON2, NNMT, GAL, TM4SF4, BEX3, ADGRG2, PIM1, PXDN, CHP1, FGB, HSD17B2, MGLL, EEF1A2, COL5A2,
MMP2, FGG, MFAP5, TLCD3A, IRS2, GBA1LP, EIF1AY, EHHADH, NFKBIE, DUSP5, TSC22D2, VCAM1, PHACTR2, KDM5D, PDLIM5, SLC38A1, GAREM1, FUT1, DAPK1, C1R, CBS, CHAC1, NR1H4, TFPI, RPS4Y1,
DUSP2, WASHC4, RBPMS, PCCB, CHPT1, CRCT1, C1S, CTNND1, GATM, PRKD3, MAGEA3, PDE10A, DCN, PFKFB3, YTHDF1, COL14A1, ZNF106, MTCL1, CRP, RNPS1, DHX15, NOTCH2NLA, SASH1, EMP1, ASPN,
RGS13, MAPK6, ARHGEF12, GALNT1, HEATR1, C1QB, TNFRSF1A, RHOBTB3, HOPX, SPRR3, ADGRG6, PTPN13, VGLL3, COL11A1, CYP2C18, ID4, ADAMTS5, BMP2, KANK2, CCNB1, PLK1, RARRES2, GBP2, GULP1, MFAP4,
SLC2A1, CENPE, CADM1, DPYSL3, TMPRSS11E, GOLGA8A, TGM2, PBX1, SMAD3, SERPINB4, SCEL, PPP1R3C, TRIO, RREB1, PRRC2C, ADIRF, MEOX2, HOMER1, TDG, IGF2BP3, AMOTL2, ARHGAP17, TFRC, PCSK5, REXO2,
TENT5A, ARL14, SUSD5, TM4SF1, EIF5, WT1, TGFBR3, HNRNPA1, PTK6, FABP4, WNK1, ENPEP, SLC19A2, CFH, FGA, C7, CDIPT, PURA, INHBE, NKTR, BICC1, CTSE, NCOA6, VPS13C, SHOX2,
DDR2, TGM1, ZNF706, TCF4, PITX2, RUNX3, PPP1R12A, HSPA1A, NAALAD2, PDLIM2, P3H2, SETD5, SIK1, RAPGEF2, NCOA2, CDKN1B, SLC2A5, FBLN1, STX16, XYLT1, VPS28, TAOK3, CDV3, GCNT3, MCM2,
DSG3, MRPS30, LCP1, HHEX, PAWR, CNOT2, ZBTB16, JPT1, KRT13, AIM2, ZDHHC13, APOC3, SULT1C2, PPP1CC, ZNF217, PLSCR4, GAB2, TGM3, FOXO1, IRAK1, FADS3, CYP3A5, GDPD3, LAMB1, DUSP6,
CST6, ZW10, TMEM176B, RTL8C, YTHDC2, SLC16A1, HEPH, AMDHD2, LOC105375355, ITSN1, VDAC1, AFF1, KBTBD11, XPO7, RALBP1, POGLUT2, SOX11, SVEP1, SPRR2B, UGT2B4, THBS2, PAPSS2, EPHA2, DROSHA, GATA6,
RASIP1, NPY1R, GSTA1, SGCD, APOB, PDGFRL, USP9X, EPB41L3, SLC30A1, ISLR, SLC43A3, DDX3X, H3-3B, DDX21, GSTA4, CRABP2, RAB8A, RTN2, LDB2, GGCX, SIDT2, U2AF1, RGS5, CFD

Decreased expression (249):
LTF IARS2 WFDC2 NVL RGS10 MDK STEAP1 PRAME LGALS1 RARRES1 KRT5 NQO1 ADI1 XIC FAM171A1 NT5E SERPINA1 PAK1 NEFH OLFM4 ASRGL1 SLC5A6 NKX3-1 ZBTB18 PADI2
IGFBP2 CD2 HOMER2 PCP4 CNPY3 EPHX1 SCGB2A1 TFPI2 PLEKHB1 DEGS1 SAT1 PRR7 CD74 SLC15A2 AP1S2 MLPH SLC44A4 LPAR6 RCBTB2 CST7 CLEC7A LDLRAD4 LPXN CD59 ISG15
CD48 COL4A5 MMP9 ITGA4 CCNB1IP1 PLAAT4 RNASE6 LY75 EVI2A APOBEC3G TIMM22 SCGB1A1 PTPRN2 SLC39A8 SELENOW IL2RG PIP IFIT1 ROBO1 MYB LTBP1 CXCR4 CDC42EP3 IFI6 CHN2
HLA-DQA1 CTSS TMC5 PIP5K1B PARM1 CD177 DRC9 COL9A2 CLDN8 LCP2 CSGALNACT1 SLC47A1 IFITM1 SNHG32 NDP EYA2 OAT CCR5 CD96 COG2 CD86 SPINT2 SEMA3C SLA CCL5
ARHGAP15 OGDHL LAMP3 COCH CHST2 MEF2C NRGN BCL2A1 ADD3 CDK18 CD3D ACSM3 JCHAIN TBXA2R FYB1 BPHL GSTO1 LEF1 THBS1 TMEM14B CD38 EFNB2 RSL1D1 VAV3 ATP8A1
MAP2K6 FN1 LYZ FTH1 RB1 FGR ESR1 CD52 RBM3 ATP6V0E2 CD8A TRPS1 ALDH1A2 PITPNC1 SYT1 AIF1 CSTA CYBB ITPR1 TSPYL5 CMAHP THAP12 TUBA1A BASP1 ARID4A
SLC4A4 DKK1 RGCC CDCA4 TERT IFT46 FCN1 LOXL1 KLHL24 NCF2 WIPF1 IGBP1 SH2D1A CD3E BCL11A WNT5B ITM2C PODXL WIF1 SERPINB6 PDGFC SLC26A2 LZTS3 UQCRH PIK3R1
ARL3 MMP12 LRRN3 SRP9 TGFB1 BIN2 SYNJ2 PRKAR2B ACP5 PECR IL27RA RPL26L1 ICAM2 HAT1 GCA RELB AQP9 NIBAN1 TGFA TUBB2A BAMBI EMP3 CYP1B1 RAB31 IL17RB
MGP ACP6 GUCY1A1 POLE3 PRPF4 LYRM4 ARHGAP25 MGAM HLA-B FOXJ1 CLDN3 SDHAF3 SMYD2 CYBA DACH1 ATP5MJ SORBS2 GALNT6 LILRA2 STXBP2 SLC25A46 JUN TSPAN7 FBXO28 SLC25A12
MRPL40 CD302 TMEM63A ADH5 NSL1 MYL6B ACP3 NTRK2 SPTSSA GATA3 TXNIP TCEAL1 LPAR1 ENPP4 SP100 EIF3I TYROBP VWA1 ALCAM GRWD1 EFHC2 HEY1 CRYM AKR1C3

Gene set: GHRHR
growth hormone releasing hormone receptor. This gene encodes a receptor for growth hormone-releasing hormone. Binding of this hormone to the receptor leads to synthesis and release of growth hormone. Mutations in this gene have been associated with isolated growth hormone deficiency (IGHD), also known as Dwarfism of Sindh, a disorder characterized by short stature. [provided by RefSeq, Jun 2010] (NCBI Entrez Gene Database, 2692)
Link: https://ncbi.nlm.nih.gov/gene/2692
